Gene set: CRCGN008_HEPG2_24H:J04
Species: Homo sapiens
Database: Harmonizome dataset Carcinogenome Chemical Perturbation Carcinogenicity Signatures
Description: 4'-amino[1,1'-biphenyl]-4-ylamine 2.44 um perturbation at 24 h in HEPG2 (Carcinogenome)
Set type: small molecule perturbation
Association: gene-small molecule perturbation associations by differential expression of gene following small molecule perturbation
Measurement: gene expression by L1000 assay

Increased expression (29):
PPARG, CARMIL1, ATP11B, HERC6, ADRB2, NMU, NOTCH1, RRAGA, PLSCR3, SNAP25, GPER1, CHAC1, PACSIN3, CDCA4, LPAR2, TIAM1, RRS1, GADD45A, PAF1, USP6NL, CHEK2, CYCS, RBM34, CRTAP, SMARCD2,
TIPARP, RFNG, FAIM, SORBS3

Decreased expression (28):
CDC20, DHRS7, TRIB3, HERPUD1, FASTKD5, FGFR4, ALDH1A1, ST6GALNAC2, GNAS, CCNB2, DDX3Y, FHL2, MAPK13, MAP7, OXA1L, CD63, ACAA1, FIS1, BUB1B, TOMM70, RGS2, RNF167, CSRNP3, YBX2, HDAC11,
ZC2HC1C, CDHR2, PPM1E
